Gene list: Meki Gdc-0973 G007-Lk Hct-15 GSE123807 3
Species: Homo sapiens
Database: Enrichr library RNAseq Automatic GEO Signatures Human
Study: GSE123807
Set type: genes differentially expressed between conditions of a GEO RNA-seq study

Up-regulated or higher (250):
AAK1, AC006011.4, AC007318.5, AC010547.9, AC011330.5, AC023283.1, AC093724.2, AC096949.1, AC104534.3, AC243734.1, ACTBP11, AKAP8, AL021546.6, AL135787.1, ALDH8A1, AMIGO3, ANKRD20A4P, AP003068.18, APBB1, ARFGEF1, ARHGEF10, ARMC2, ARSJ, ATG14, ATP11A,
ATRN, BCL2L2-PABPN1, BCL9L, BEND3P3, BIRC6, BMP8A, BORCS8-MEF2B, BPTF, BST1, BTG2, C10orf55, C1S, C6orf132, CA6, CBX6, CCNB3, CEP350, CH17-264B6.4, CHST5, CIPC, CPT1A, CREBBP, CTD-2583A14.10, CTD-3214H19.4, CTU1,
DDI2, DDIT4, DEDD2, DHRS4L1, DNAAF19, DYNC1H1, EEF1A1P19, EIF3CL, ENO4, ESYT3, EVA1A, EXOC3L2, FAM222B, FAM27B, FBXL18, FHIP1A, FKRP, FLNA, FOXK1, FRY, FTH1P2, FTH1P20, GAPDHP62, GATAD2B, GLT8D2,
GOLGA8K, GPX1P1, GRIN3A, GRK5, HCG4P7, HECTD1, HERC1, HERC2, HIVEP3, HS3ST3B1, HSPA1A, HSPA1B, HYCC2, HYKK, IER3, IL20RB, INO80D, INPP5A, IP6K1, JAM2, KCNE4, KDM5A, KIF3B, KMT2D, LANCL2,
LMTK2, LRGUK, LRRC10B, LRRC46, MAN1A1, MAP2K3, MBLAC1, MDFI, MEGF9, MFSD1, MSRA, MTNR1A, MYCBP2, MYH9, NBPF14, NBPF19, NBPF20, NCOR2, NDST1, NOTCH2, NPHP3-ACAD11, NR1I3, NSD1, NUDT4B, NUDT4P2,
OR2A20P, PCDH12, PCDHA10, PCNX1, PDP1, PHLPP2, PKD1P5, PLEKHM3, POLR2A, PPAN-P2RY11, PPARG, PPP4R1, PRAC2, PRAM1, PRDM10, PRR12, PRSS36, PTGER4, PTGES3L-AARSD1, PTMAP2, RASGRP3, RGPD6, RGPD8, RGS2, RP1-34B20.21,
RP11-1070B7.1, RP11-108O10.8, RP11-1223D19.5, RP11-123K3.4, RP11-235E17.2, RP11-296A16.1, RP11-340I6.6, RP11-34P13.15, RP11-435I10.4, RP11-438J1.1, RP11-468E2.2, RP11-526D8.11, RP11-529K1.3, RP11-565P22.6, RP11-574F21.3, RP11-618P17.4, RP11-727A23.1, RP11-793H13.10, RP11-80H18.3, RP11-80H5.5, RP11-958N24.2, RP11-977G19.10, RP11-989E6.13, RP4-734P14.4, RP5-1063M23.3,
RPL13AP20, RPL18AP3, RPL41P2, RPL4P4, RPL7AP30, RPS2P55, RPTOR, SAXO2, SDC4, SESN2, SETBP1, SETD1B, SGPP2, SH2D3A, SH3RF1, SHBG, SIX1, SLC12A2, SLC2A3P1, SLC2A5, SLC35E1, SLC35E1P1, SLC9B1, SLCO1B7, SMG1P5,
SMIM11, SNX18P3, SNX30, SPDYE12, SPECC1L-ADORA2A, SPNS1, SPRING1, SRCAP, SUGCT, SUPT6H, SYTL2, TATDN2P2, TCEA1P2, TEX22, TF, THSD1, TMEM178B, TNR, TNRC6C, TOB2P1, TRIB1, UBR1, UBR3, UBR4, UNC80,
UQCRFS1P1, USHBP1, USP11, UTS2B, VPS51, VXN, WDR47, WWP2, ZBED6, ZBTB7A, ZBTB8B, ZFP3, ZFP36L2, ZFP41, ZNF236, ZNF282, ZNF609, ZNF618, ZNF699, ZNF75A, ZNF792, ZNF865, ZNFX1, ZSCAN21, ZSCAN5A

Down-regulated or lower (250):
ABTB3, AC012358.4, AC026348.1, AC027682.1, AC112229.1, AC129492.1, AC138969.4, ACSM2B, ADAM21, ADCY4, ADM2, AKR7A3, ALDH7A1, ANK2, ANKDD1A, ANKRD20A1, ANKRD20A10P, ANOS2P, AP002884.2, ARHGAP25, ARID3C, ARL17A, ATCAY, BATF, BMPR1B,
C15orf40, C1orf54, CAND2, CARD8, CATSPERB, CCDC154, CCDC180, CCDC192, CCDC200, CCT6A2P, CDKL4, CELF6, CEMP1, CFAP221, CFAP44, CFAP54, CFAP96, CFDP1, CH17-258A22.4, CH17-264B6.3, CHRFAM7A, CLDN11, CLDN15, COLEC12, COX7B,
COXFA4L2, CPEB1, CPNE7, CRYBB2P1, CRYBB3, CTAGE15, CTC-487M23.8, CTCFL, CTD-2132N18.3, CTD-2302E22.5, DDX11L2, DEPDC4, DHDH, DNAJB13, DNAJC15, DRICH1, DSTNP2, EFHB, EFNA3, EIF4BP7, EMILIN2, ENHO, EPB41L4A, EPB41L4B, F8A3,
FAM111A, FAM156B, FAM186A, FAM24B, FBXW10, FBXW12, FERP1, FGFR3, FLT4, FTH1P23, GATM, GBA1LP, GCNT2, GLUD1P3, GNG3, GNRHR2P1, GOLGA6L9, GOLGA8S, GRIN1, HAL, HCG4P3, HESX1, HLA-K, HMGB1P3, HOXD3,
HOXD4, HSP90AB3P, ISCA1P1, ISY1-RAB43, ITGB1BP2, ITGB1P1, JAKMIP2, JMJD7, KCNIP2, KLHL41, KLRG1, L3HYPDH, LAX1, MAGI2, MAMDC4, MAP1B, MED31, MEF2B, MICOS10-NBL1, MOCS2, MORF4L1P1, MRI1, MRPS18AP1, MYO15A, NFS1,
NLRC4, NOX1, NTRK3, NUP210L, PABPC1L, PCDHB1, PCDHB11, PEAR1, PET100, PGBD2, PGBD4, PIBF1, PLA2G4B, POLR2J4, POU5F2, POU6F2, PRELID3A, PROCA1, PTPN20, PYGM, RAD9A, RGL4, RHBDL3, RHEBP2, RIMBP3B,
RP11-1212A22.4, RP11-124L9.1, RP11-1319K7.1, RP11-140L24.4, RP11-152F13.13, RP11-159D12.5, RP11-166B2.1, RP11-195E2.2, RP11-234A1.1, RP11-274B21.2, RP11-298I3.5, RP11-326A19.5, RP11-326C3.16, RP11-466H18.1, RP11-545J16.1, RP11-552F3.12, RP11-561B11.2, RP11-598P20.5, RP11-729L2.2, RP11-762H8.2, RP11-849F2.7, RP11-98J23.2, RP13-228J13.5, RPL23AP64, RPL4P6,
RPL7P23, RPP25, RPS27L, RUMY3, S1PR5, SAPCD1, SCN3B, SCUBE2, SEPTIN3, SFI1, SH3TC2, SIGLEC10, SKP1P1, SLC13A4, SLC22A16, SLC25A41, SLC2A14, SLC60A1, SMG1P2, SMIM11B, SNRNP35, SNX10, SPACA6, SPDYE10, SPDYE15,
SPDYE2, SPTSSA, SRRM5, ST20-MTHFS, STPG4, SULT1A3, TCEANC, TEX35, TINAGL1, TIPE3, TMED6, TMEM116, TMEM253, TMPOP2, TNFSF13B, TPD52L1, TRIM72, TSACC, TTN, TXLNGY, TYMP, UBE2SP2, UCN, UHRF2, UQCRHL,
USP32P2, USP48, USP6, VAMP1, VN1R81P, WASH5P, WBP2NL, XKR5, YBX2, Z97634.3, ZBTB16, ZDHHC11, ZDHHC14, ZDHHC15, ZNF321P, ZNF37BP, ZNF382, ZNF417, ZNF431, ZNF461, ZNF559, ZNF578, ZNF789, ZNF793, ZNF860
